Organism: Homo sapiens
Source: Enrichr library L1000 Kinase and GPCR Perturbations
Set type: genes differentially expressed after knockdown, knockout, mutation or overexpression of the named gene
Resource: https://clue.io/

Up-regulated or higher (300):
FLJ20712, CTAG2, FGF22, CHAC1, GRM1, ITGAX, ACE, MAU2, SIK2, PRRC2B, TM6SF1, GLP1R, SCN8A, SCNN1D, KATNIP, TAF6L, DNAJB5, UBA3, SURF1, ZNF682, MYL10, IFNA7, RPH3A, SPAM1, NOS1,
LINC01711, EPB41L5, RRP1, MIR622, INHA, USP21, IFNA16, MAGI2, SPTB, MOAP1, CHMP3, SYN3, ACSL6, ZC3H3, TNNI3K, ZNF768, ELL, ZMAT4, MAP2K6, PPP1R12B, GK2, TET3, CCT5, ZNF345, EPB41,
OR3A1, TMCO6, GNL1, CENPE, SMC3, ESPN, ZNF211, CACNB2, FGF5, PTTG3P, GUCY1A2, SYCP1, GTPBP2, MMP26, CAPN11, BBS9, ZC2HC1A, EIF4G3, PRLR, RGS3, MRPL2, TRHR, GNAT2, CHRNB3, EPHA5,
DUX4L8, TDRD12, MAPK8, ATP10B, GNB1L, KCNK13, MMP27, NAP1L2, EIF3H, GABRA1, HCG4B, N4BP3, CCNH, NPVF, THOC6, SNAPC4, CDK19, TEX28, NOD1, DNAJC28, OAZ3, RORB, ADAMTS6, RFPL3, L3MBTL1,
PRMT8, PBXIP1, VPS11, ZNF302, LOC100131825, PFKFB2, MAGEA4, ONECUT1, PDE6B, DKFZP434C153, INPP4A, KIF13A, LOC100505870, NOL3, SMG7, ZBTB22, OR6A2, NCDN, HR44, CDC7, CHRND, ATP2B2, ZNF221, PHKG2, RANBP3,
ANKRD34C, CAMSAP1, PRDM16, DOP1B, CCKBR, NRIP2, TEX13A, PSG11, TBX1, NRXN1, ASGR1, ZFAND1, SIRT3, GUCY1A1, SLC66A3, POU4F3, NOTCH4, DNAH9, TTK, MAP9, SND1-IT1, FAIM, LPCAT3, CLDN5, TYW2,
CDH13, ATP8B3, GPR63, KIAA1654, MARCHF2, PSKH1, PKLR, ARHGAP35, CPT2, MC5R, ECE1, CFAP46, RNF17, GNG10, SLC35E1, FAM215A, ZNF235, GPR50, NPAP1, GSTM1, RRH, CNOT4, CCZ1, PCDH1, RNF185,
TMEM259, ANP32CP, SMC4, SLC52A1, IMP4, DNAH3, ZMYM1, POLQ, ATP6V1G2, MGAT3, EPB41L4A, TACR1, TAS2R16, ACOT11, NPIPB3, ZNF277, QRICH1, AFAP1, P2RX2, RNF44, HPRT1, VN1R1, DNM3, FLJ11292, BGN,
CYP2U1, TIAM2, PRDM9, LRRC2, ATPAF2, NHLH2, MAPK8IP3, NOVA2, KCNG1, CEP41, HS2ST1, TPST2, NAXD, AKT2, GRIK1, PRO2964, JHY, OR1A2, PDE4DIP, GALNT3, ACSBG2, JAK3, IBA57, EPB41L4A-DT, SYMPK,
TCEAL2, MT3, CERS4, ZNF695, TTLL4, IL9R, C8orf44, CPQ, TMEM238L, JTB, TRIM15, SMNDC1, JAM2, TGM4, WBP4, RBM17, NFRKB, GPR45, TBXT, LOC400084, GPATCH4, CRTC3, PTPRJ, PLA2G4A, ZPBP,
HCRTR2, DNAJB6, ZNF623, HYDIN, TRAPPC6A, IFNA1, SCN2A, GTF3C4, CSNK1G1, ZNF79, CCZ1B, FBXO41, PITPNM3, C1orf21, BTG3, SCAND2P, SPATA7, HSPB3, TMEM8B, TONSL, HSD3B2, ESR1, MED31, ALDH7A1, SOX2,
ZFAND6, TBC1D29P, GPR137, CROCCP3, CEP57, DGKA, HOXA3, FAM153A, GSN-AS1, SYNC, CYSLTR2, OR10H1, GPR157, POGZ, ITGAM, CA11, CYTIP, BRD7P3, MAGIX, SH3GLB1, GPR75, RBP3, RNASE1, PRKAB2, PPP1CB

Down-regulated or lower (300):
PTPN21 HERC2P3 TNKS RYBP MYD88 TRAF4 EVA1B GDF15 AACS POLR2F PPM1G TAGLN PANK2 SLTM PAFAH1B2 ZNF222 CAD LEMD3 SDF4 CENPB ARID4A COASY ATG4B RHOF MLXIP
GPX4 GNPTAB CACNA1B FZR1 MPZL1 UQCRC1 IDH3B ULBP2 FAAP100 FADD MTERF4 TBC1D19 CYP4F2 STK11 JADE2 GPX1 NADK TUFM RPL41 SLC35A1 S100A12 NDUFB11 EHBP1 DPYSL2 PACS2
GAMT ZNF142 YIPF2 CCDC51 AURKAIP1 AKIRIN1 RNH1 CT55 NXPE3 CLCN6 CCDC88C RCOR1 CHRNA6 SMG5 TRIM9 SIDT2 DMRT1 MVP MPC2 TUBG2 CD33 CSK YES1 PADI1 DDX42
ING1 ZCCHC24 FOXN2 GPT TMEM94 AFF1 APH1B RIOK3 SRSF7 IMPG2 CYP2F1 SPON2 POMT2 MRPS16 URB2 URM1 WDR74 SOX15 MAP7D1 VPS51 PRAF2 DLG1 U2SURP FOXJ3 MLX
RABGGTA PPIF OLIG2 EDF1 LAMB1 SLC38A1 ZDHHC24 NFU1 SEC61A2 SLC38A2 SLC9D1 SETD2 ACE2 RCN2 MAP4K4 HACD1 PPIA KLC1 NPTX2 POLR2L L1TD1 TUBB NOCT SLC6A6 SHMT1
KCNK15 RASA1 ZNHIT1 HAVCR1 CASKIN2 NIPA2 PFKL GPR35 PRMT5 LMTK2 MEX3C SLC35F6 GIPC1 STK17A MLST8 RBM25 NPC2 CHPF COG7 TGFBI TNFAIP6 MTF1 CHMP7 CTSC NF2
MKLN1 RCAN3 CENPA KCNK7 ST18 F10 SNX11 BCHE PHLDB1 CDC25A PES1 PPP1R13L EVL SNX6 FGF17 SIGLEC1 FXYD3 BACE2 RPLP0 ATP6V0E2 ANKZF1 MBIP TMEM50A WDCP IP6K2
TCF12 TICAM1 CEMIP2 FN3KRP SAFB2 KRT18 STX7 RNF126P1 TCF3 HFE ARHGEF10 HMGCR ALDH3B1 B3GAT3 LDLR RDH14 FAM174C UNKL EMC7 MEAF6 PRKY INTS15 GJB5 ITCH TRAPPC12
RBM7 COX17 RHOBTB2 PPP2R3C SLC22A5 LEPROTL1 IPPK ADAM10 MCM3AP KBTBD2 ERCC1 BZW1 ZNF274 PARG TSPAN3 OR12D2 RBMS2 RNF220 RERE UBAP1 CASK MGST3 RPN1 EML3 MEGF9
KAT5 USP14 NKX2-8 POLR3F ABI1 RCHY1 RALBP1 NIPSNAP1 UBA1 GPKOW PCBP4 AGL AMZ2 ERP29 SLC25A15 REST UQCR10 FMO1 SRD5A2 COMMD4 GRAMD4 TIPIN COL17A1 KAT7 MTMR2
STMN1 PLD1 NKX3-2 UGT2B28 SLC38A12 ENTPD2 NPR2 GFPT1 CBX5 GIPC2 MED8 GSS SH2D3C NISCH UIMC1 CRK ANAPC5 HARS2 PRPF3 MTIF2 AP5S1 ANXA7 PHKA1 R3HCC1 BAZ1A
PPP1R14B RPL36A CHORDC1 TRIOBP STUB1 SACM1L KIF5B TUBA1A SPHK2 PSMG1 C1orf50 RBM34 PRKCD ACTR6 SRPX PSMB5 ZPR1 CLSTN1 DDB2 DPH2 EFHD2 TOGARAM1 ATXN7L1 HCK HADHA

Set: PRKD2 knockdown 96h HEPG2
